Organism: Homo sapiens
Source: Enrichr library LINCS L1000 Chem Pert
Set type: genes differentially expressed after treatment with a drug or compound
Resource: https://clue.io/

Up-regulated or higher (57):
ABCB6, ABHD4, AKAP8L, ANXA5, ATP1B1, ATP6AP1, CCDC92, CCL2, CCND1, CD55, CEMIP2, CST3, CTSB, CTSZ, DOCK9, EFNB2, FAM50A, FLNA, GBP2, H2AC6, H2BC12, H2BC12L, HLA-E, HSPA1A, IDS,
INPP1, INSR, KRT18, LDOC1, LGALS4, LRP10, LTBP3, MYH11, MYO6, OPTN, PLBD1, PNKP, PTTG1IP, QPCT, RAMP1, RBKS, RNF103, RRAS, SERINC1, SERPINB1, SGSH, SLC7A7, SMPDL3A, SOX9, STK26,
TGM2, TM4SF1, TNFRSF10B, TPD52, TPST2, VNN1, YPEL5

Down-regulated or lower (112):
ABCA8, ALDH1A3, ASF1B, C1R, C7, CALB1, CCNA2, CCNE1, CD24, CDC25A, CDC6, CDCA4, CDK1, CFH, CHEK2, CILP, COL15A1, COL1A2, COL3A1, CSTA, CXCL12, DCK, DCN, DSCC1, EFEMP1,
EIF5, ENPP2, EREG, EZH2, FABP5, FEN1, FSCN1, FST, GATM, GGH, GINS1, GINS2, GPNMB, GRWD1, GTF2A2, GUCY1B1, H4C3, HILPDA, HMGB2, ID1, ID4, IFIT1, IGFBP5, IL1R1, JCHAIN,
KIF15, LAMP5, LDHB, LMNB1, LRRC17, LSM6, LUM, MAD2L1, MAL, MCM2, MCM3, MCM4, MCM5, MCM6, MELK, MSH2, MSH6, MYBL2, NAP1L1, NPTX1, NR2F1, NR2F2, PDGFRA, PENK, PHGDH,
PLK1, PLTP, PSAT1, QKI, RFC3, RRM2, RRS1, S100A2, S100A4, S100A6, S100A7, S100A8, SELENBP1, SERPINB2, SERPINE2, SERPINF1, SLPI, SMC4, SPARC, SPP1, STAR, STMN1, TACSTD2, TCF4, TFDP1,
THBS2, TLE4, TMEM47, TNFAIP8, TOP2A, TRMT5, TUBB, UBE2C, USP1, VRK1, XIST, YKT6

Gene set: LJP009 HEPG2 24H-PF-3758309-0.12
